BRD-K03406345_azacitidine_PC3_24_h_0.04_um
Homo sapiens, Harmonizome dataset LINCS L1000 CMAP Signatures of Differentially Expressed Genes for Small Molecules

Set type: small molecule perturbation
Association: gene-small molecule associations by differential expression of gene following small molecule perturbation
Measurement: gene expression by L1000 assay

Increased expression (39):
- 1060P11.3
- ADGRG6 (adhesion G protein-coupled receptor G6)
- ALDH1A1 (aldehyde dehydrogenase 1 family member A1)
- ALDH2 (aldehyde dehydrogenase 2 family member)
- APOD (apolipoprotein D)
- ARPP19 (cAMP regulated phosphoprotein 19)
- BEX4 (brain expressed X-linked 4)
- BLNK (B cell linker)
- CASP10 (caspase 10)
- CCN2 (cellular communication network factor 2)
- CD24 (CD24 molecule)
- CDKN2C (cyclin dependent kinase inhibitor 2C)
- CXCL10 (C-X-C motif chemokine ligand 10)
- DLK1 (delta like non-canonical Notch ligand 1)
- DNAJC6 (DnaJ heat shock protein family (Hsp40) member C6)
- ELF3 (E74 like ETS transcription factor 3)
- FRZB (frizzled related protein)
- GABRP (gamma-aminobutyric acid type A receptor subunit pi)
- GATA2 (GATA binding protein 2)
- GRN (granulin precursor)
- HLA-DQA1 (major histocompatibility complex, class II, DQ alpha 1)
- ID2 (inhibitor of DNA binding 2)
- KLF10 (KLF transcription factor 10)
- LGALS4 (galectin 4)
- LYN (LYN proto-oncogene, Src family tyrosine kinase)
- MAMLD1 (mastermind like domain containing 1)
- MBD4 (methyl-CpG binding domain 4, DNA glycosylase)
- MET (MET proto-oncogene, receptor tyrosine kinase)
- MXRA7 (matrix remodeling associated 7)
- PEG10 (paternally expressed 10)
- PENK (proenkephalin)
- RUBCNL (rubicon like autophagy enhancer)
- SERPINA5 (serpin family A member 5)
- SNCA (synuclein alpha)
- STAT1 (signal transducer and activator of transcription 1)
- TGFBI (transforming growth factor beta induced)
- TNFSF10 (TNF superfamily member 10)
- USP1 (ubiquitin specific peptidase 1)
- WEE1 (WEE1 G2 checkpoint kinase)

Decreased expression (18):
ALDOA, AQP1, COL6A3, COTL1, CXCL14, MICAL2, MMP12, NRP1, NTS, PLAT, POSTN, PRDX2, S100A2, SMARCC1, SRGN, TNC, TOX3, WNT5A
